LJP006 MCF10A 3H-gefitinib-10
Homo sapiens, Enrichr library LINCS L1000 Chem Pert

Set type: genes differentially expressed after treatment with a drug or compound
Resource: https://clue.io/

Up-regulated or higher (57):
- PAK6 (p21 (RAC1) activated kinase 6)
- NMU (neuromedin U)
- CRABP1 (cellular retinoic acid binding protein 1)
- LUM (lumican)
- AKR1C3 (aldo-keto reductase family 1 member C3)
- KRT7 (keratin 7)
- GPX4 (glutathione peroxidase 4)
- ID2 (inhibitor of DNA binding 2)
- CDKN1B (cyclin dependent kinase inhibitor 1B)
- STOM (stomatin)
- CFB (complement factor B)
- TPD52L1 (TPD52 like 1)
- BCL6 (BCL6 transcription repressor)
- GLUL (glutamate-ammonia ligase)
- EPHX1 (epoxide hydrolase 1)
- PSAT1 (phosphoserine aminotransferase 1)
- IQGAP2 (IQ motif containing GTPase activating protein 2)
- SESN1 (sestrin 1)
- CXCR4 (C-X-C motif chemokine receptor 4)
- COL3A1 (collagen type III alpha 1 chain)
- HERPUD1 (homocysteine inducible ER protein with ubiquitin like domain 1)
- CEBPA (CCAAT enhancer binding protein alpha)
- ASS1 (argininosuccinate synthase 1)
- CLU (clusterin)
- LOX (lysyl oxidase)
- SULF1 (sulfatase 1)
- MFAP5 (microfibril associated protein 5)
- COL1A2 (collagen type I alpha 2 chain)
- TSC22D3 (TSC22 domain family member 3)
- RPS27L (ribosomal protein S27 like)
- VAV3 (vav guanine nucleotide exchange factor 3)
- GPRC5B (G protein-coupled receptor class C group 5 member B)
- RPS6KA2 (ribosomal protein S6 kinase A2)
- POSTN (periostin)
- MT1M (metallothionein 1M)
- AKR1C1 (aldo-keto reductase family 1 member C1)
- PLS3 (plastin 3)
- TNS1 (tensin 1)
- RGS2 (regulator of G protein signaling 2)
- NID2 (nidogen 2)
- MGP (matrix Gla protein)
- LAMP5 (lysosome associated membrane protein 5)
- TMT1A (thiol methyltransferase 1A)
- AKR1C2 (aldo-keto reductase family 1 member C2)
- FBN1 (fibrillin 1)
- CD59 (CD59 molecule (CD59 blood group))
- MAP2K5 (mitogen-activated protein kinase kinase 5)
- PCK2 (phosphoenolpyruvate carboxykinase 2, mitochondrial)
- ACACB (acetyl-CoA carboxylase beta)
- NUPR1 (nuclear protein 1, transcriptional regulator)
- TRPS1 (transcriptional repressor GATA binding 1)
- PHGDH (phosphoglycerate dehydrogenase)
- NNMT (nicotinamide N-methyltransferase)
- HLA-DQA1 (major histocompatibility complex, class II, DQ alpha 1)
- RARRES1 (retinoic acid receptor responder 1)
- DCN (decorin)
- CHAC1 (ChaC glutathione specific gamma-glutamylcyclotransferase 1)

Down-regulated or lower (89):
- AQP3 (aquaporin 3 (Gill blood group))
- NOP16 (NOP16 nucleolar protein)
- EIF4A1 (eukaryotic translation initiation factor 4A1)
- MAT2A (methionine adenosyltransferase 2A)
- SORL1 (sortilin related receptor 1)
- PHLDA2 (pleckstrin homology like domain family A member 2)
- IER3 (immediate early response 3)
- CBFB (core-binding factor subunit beta)
- SPRY4 (sprouty RTK signaling antagonist 4)
- JUN (Jun proto-oncogene, AP-1 transcription factor subunit)
- EGR2 (early growth response 2)
- CXCL8 (C-X-C motif chemokine ligand 8)
- GEM (GTP binding protein overexpressed in skeletal muscle)
- MAFF (MAF bZIP transcription factor F)
- EGR3 (early growth response 3)
- ENC1 (ectodermal-neural cortex 1)
- SERPINB2 (serpin family B member 2)
- LEF1 (lymphoid enhancer binding factor 1)
- CST1 (cystatin SN)
- DUSP2 (dual specificity phosphatase 2)
- FGFBP1 (fibroblast growth factor binding protein 1)
- DUSP5 (dual specificity phosphatase 5)
- HBB (hemoglobin subunit beta)
- MYC (MYC proto-oncogene, bHLH transcription factor)
- CD24 (CD24 molecule)
- TMEM158 (transmembrane protein 158)
- HOXB2 (homeobox B2)
- HBEGF (heparin binding EGF like growth factor)
- MUC5B (mucin 5B, oligomeric mucus/gel-forming)
- ADM (adrenomedullin)
- PHLDA1 (pleckstrin homology like domain family A member 1)
- IER2 (immediate early response 2)
- SPRY2 (sprouty RTK signaling antagonist 2)
- PPIF (peptidylprolyl isomerase F)
- DUSP4 (dual specificity phosphatase 4)
- ADRB2 (adrenoceptor beta 2)
- TFF1 (trefoil factor 1)
- NR4A2 (nuclear receptor subfamily 4 group A member 2)
- ZFP36L1 (ZFP36 like 1 zinc finger CCCH-type)
- SOX9 (SRY-box transcription factor 9)
- EMP1 (epithelial membrane protein 1)
- CASP10 (caspase 10)
- LIF (LIF interleukin 6 family cytokine)
- CARD10 (caspase recruitment domain family member 10)
- SINHCAF (SIN3-HDAC complex associated factor)
- HES1 (hes family bHLH transcription factor 1)
- TGFA (transforming growth factor alpha)
- JMJD6 (jumonji domain containing 6, arginine demethylase and lysine hydroxylase)
- STX1A (syntaxin 1A)
- PLAUR (plasminogen activator, urokinase receptor)
- CEACAM6 (CEA cell adhesion molecule 6)
- EGR1 (early growth response 1)
- EPHA2 (EPH receptor A2)
- EREG (epiregulin)
- RPL10 (ribosomal protein L10)
- HHEX (hematopoietically expressed homeobox)
- FABP7 (fatty acid binding protein 7)
- POLR1C (RNA polymerase I and III subunit C)
- DUSP6 (dual specificity phosphatase 6)
- CCND1 (cyclin D1)
- MAGEA3 (MAGE family member A3)
- ZFP36 (ZFP36 zinc finger CCCH-type)
- PFKFB3 (6-phosphofructo-2-kinase/fructose-2,6-biphosphatase 3)
- STC1 (stanniocalcin 1)
- CAB39 (calcium binding protein 39)
- ITGA6 (integrin subunit alpha 6)
- FOSL1 (FOS like 1, AP-1 transcription factor subunit)
- DICER1 (dicer 1, ribonuclease III)
- CCL20 (C-C motif chemokine ligand 20)
- CHD7 (chromodomain helicase DNA binding protein 7)
- ADORA2B (adenosine A2b receptor)
- RRS1 (regulator of ribosome synthesis 1)
- IGF2BP3 (insulin like growth factor 2 mRNA binding protein 3)
- CCN1 (cellular communication network factor 1)
- CCND2 (cyclin D2)
- IL1B (interleukin 1 beta)
- LDLR (low density lipoprotein receptor)
- ADO (2-aminoethanethiol dioxygenase)
- CXCL3 (C-X-C motif chemokine ligand 3)
- ARHGEF2 (Rho/Rac guanine nucleotide exchange factor 2)
- FHL2 (four and a half LIM domains 2)
- ARL4C (ARF like GTPase 4C)
- KYNU (kynureninase)
- HMGA2 (high mobility group AT-hook 2)
- SATB1 (SATB homeobox 1)
- THBS1 (thrombospondin 1)
- TNF (tumor necrosis factor)
- FJX1 (four-jointed box kinase 1)
- ETV5 (ETS variant transcription factor 5)
